Organism: Homo sapiens
Source: BioGRID ORCS
Library: Human CRISPR Library v.1.1 (CRISPRn, knockout, Cas9)
Format: Pool, negative selection
Genes scored: 17995
Analysis: BAGEL
Hit criterion: Score.1 (Bayes Factor) > 0.0
Study: Behan FM (2019), PMID 30971826

Hits (1105):
PLGLB2, TBC1D3F, H2BC7, RPS14, POLR2C, SNRPD3, H3C14, NPIPA5, PKMYT1, RPL18A, RPL32, POLD1, OGT, RPL5, SNRPE, RPS28, RPL15, FAM86B1, BCL2L2-PABPN1, RAN, AURKB, RGPD2, SNU13, SRSF7, RPL34,
PSMA1, EEF2, CDK1, U2AF2, RGPD6, PLK1, EIF3F, NDUFC2-KCTD14, SF3B5, RPL13, RPS18, ORC6, GPX4, RBBP4, SRSF3, PHF5A, TICRR, MAT2A, EIF1AX, CSE1L, RPS19, PSMC4, POLR2A, CDC45, COPB1,
RPL36A, CDC16, RPL3, BIRC5, EIF4A3, UBL5, LSM7, PSMB5, PRPF31, SMU1, TYMS, MTBP, CHMP4B, AARS1, SF3B3, RPA2, COPA, DTL, PRELID1, RBMX, RPL31, TINF2, KIF11, CDC27, RASA4,
POLR2B, MCM2, UBA52, EFTUD2, MCM3AP, PSMB4, RPL36, PSMB6, RPL30, PSMB3, SRP54, PSMC3, TMA7, LCE1E, PHB1, NCBP2, XAB2, SF1, RPS12, CHAF1A, PSMA3, ELOB, NCBP1, RPA1, COPB2,
GINS1, RPL23A, POLR2I, SNRPA1, HINFP, RPLP1, RPS9, CHAF1B, RPS5, RPS8, MAD2L1, RPL17, ANAPC4, PCNA, ELL, PSMA2, SUPT5H, TANGO6, PSMD11, COPS2, GTF2E2, LSM4, IGBP1, HSPE1, RPS20,
SMC4, SNRNP200, EIF2B2, POLR3A, NARS1, RPS16, TTC27, RPL14, HSPD1, CTDP1, RPA3, CPSF3, CDC23, DYNC1H1, DYNLRB1, H2AC14, ABCB7, KIF23, CCT8, CNOT3, RPS25, RPL23, NSF, TUBB, RRM1,
VCX2, PMF1-BGLAP, POLE, RRM2, THOC3, RPS4X, CDC7, NEDD8, MED11, PCID2, POLR2L, RPL11, SNRPF, BANF1, RPL37A, RPS11, NUTF2, TXNL4A, DDX56, RUVBL2, ANKLE2, PRPF38A, HSPA8, RPL19, CRNKL1,
RPS15A, SOD2, CDT1, AQR, POLR2F, POLD2, WEE1, RPL24, CMPK1, CLP1, ATP5MG, PHAX, U2AF1, EIF4E, PSMD12, MED14, SBDS, EIF3A, PSMA6, AAMP, POLD3, INTS11, PHB2, SNAPC3, MCM5,
SS18L2, INTS9, THOC2, H2BC4, QARS1, RPL10A, RPL8, UBB, RHOQ, TRIM37, KANSL2, LSM5, IARS1, XRCC6, RPS23, MVD, NSL1, PSMB2, MED31, NRDE2, RSL24D1, TONSL, POLR3B, EIF6, CHMP2A,
ACTR10, SPC25, DYNC1I2, SNRPD1, GTF2E1, MED6, ESPL1, ABCE1, NXT1, MED20, PRPF38B, DHFR, PSMD6, RACK1, SNRNP35, HSPA9, RPL7L1, SRSF2, YY1, DARS1, RPS7, DUT, USPL1, CDK9, NUP133,
RPS3, YBX1, ERCC2, PSMC2, PRPF19, MED4, SYMPK, HNRNPL, ATP6V0D1, CKAP5, USP17L5, RNPC3, MARS1, CENPM, KPNB1, TERF1, CHMP6, EXOSC6, MCM4, SEM1, POLR2H, MASTL, EIF1, CWC22, EPRS1,
SRSF1, RFC3, NUS1, ECD, FTSJ3, DBF4, TUBGCP3, RACGAP1, PPIL2, TUT1, EIF3B, NUP214, GTF2A2, WDR36, CDC20, MFAP1, POLR1F, CFAP298, SKP1, SIN3A, WDR1, PSMB1, ATP2A2, ERH, XRCC5,
INTS7, RNF113A, MRGPRX3, WDR70, EXOSC3, YJU2, PWP2, SRP19, NCAPG, PGAM4, MCM3, SF3B1, DHDDS, MRPL34, FAU, CHEK1, CCDC179, RBM8A, ANAPC10, ANAPC2, POLE2, CDC123, MED21, H2BC9, WDR74,
EIF2S2, TLK2, MED30, NUP160, RPL38, NOP16, ERCC3, POP5, VPS25, ZBTB35, TRAPPC8, SGO1, CDK4, TRMT112, SACM1L, ZPR1, BUD31, DDX10, IFITM3, EIF3G, CARS1, SF3B2, SSRP1, DHFR2, IRS2,
WDR82, DDX20, HMGCS1, WDR43, HEATR1, SLBP, COPE, MDN1, TOPBP1, INCENP, EIF3D, NCAPH, VARS1, SAP18, SEPHS2, HAUS7, BCLAF1, DTYMK, LCE1F, SFPQ, TPT1, PSMD3, CEP192, LSM3, NOP56,
PIM1, FAM32A, PRPF3, HAUS1, PSMC6, MT1E, COPZ1, UBE2I, DHX37, RRS1, EIF2B3, GINS2, RPS24, VHL, CENPW, SUPT16H, LONP1, RTF2, DBR1, ALYREF, PUF60, DNAJA3, POLR2D, PPAN, SUPT6H,
MMS22L, RPL4, SNRPB, TSG101, SPC24, GTPBP4, HNRNPA2B1, ISCU, RPL21, SDE2, RPL18, TUBGCP6, RPL27A, MAGED4, LCE2C, BTAF1, GPN2, CDC6, SF3B6, FARSA, ACOT2, EIF2S3, DDX59, ORC1, INTS2,
TBCD, RTEL1, LDB1, AVPR1A, PPP4C, ATP5F1A, H2BC3, WDR33, PDCD7, ACTR1A, ZMAT2, MED28, MED7, NKAP, ELOC, DCTN4, NPAT, NUP85, POP7, LCE2A, POLR1B, NXF2, MED27, PSMC1, USP39,
LSM2, AFG3L2, RPS15, RNF168, GRPEL1, EPCAM, PAFAH1B1, ETF1, WARS1, GUK1, COPS5, CDC73, PDCD6IP, PFDN2, ZC3H4, CACTIN, TUBGCP4, NOP58, RBMX2, MEPCE, RABL2A, GINS4, RPL35A, YRDC, DDX3X,
UBE2C, UPF2, RPP38, TPR, KAT8, RFC5, BRF1, RPL12, KRTAP5-6, RANGAP1, NUDT21, SF3B4, POLR1C, NUP93, HNRNPH1, PISD, H3C15, PPP2R1A, RAB11A, NSA2, AKR1D1, TMEM14B, IPO11, CHMP3, RPF2,
GNL3, VPS28, CAD, DDX28, CCT3, RPL22, KIFBP, SEC13, THAP5, PCM1, ZNG1C, PPP1R10, MRPL35, UBE2D3, PRELID3B, GTF2H4, PRIM1, PABPC1, RAD1, IDI1, DDB1, LIAS, H2AC17, LAS1L, PFDN6,
DHX9, CCNK, ANKRD52, NUBP1, TRRAP, TUBA1C, UXT, ZNG1A, CCT4, CLSPN, CDC26, CCT5, CDC37, UBR4, CIAO3, POLA1, SAP30BP, PSMA4, MAP1LC3B, MAK16, RPLP2, EIF2S1, BRIP1, EIF2B5, FCGBP,
FZR1, ARCN1, PTMA, RPLP0, TUBG1, PAM16, AFF4, CRKL, ABCF1, SART1, ANAPC5, RBX1, PSMC5, CSNK1A1, DCTN5, RPAP1, TOP3A, GNB1L, SRBD1, COPS4, PLGLB1, EIF3I, MAD2L1BP, CENATAC, IPO13,
H2BC11, AMY1B, MCM6, COX7B, CPSF4, ACTR2, KARS1, MTIF2, LYRM4, U2SURP, ARID5A, TIMM44, GPN1, PSTK, DCLK2, PDSS1, SRSF11, KRTAP4-2, KCMF1, NDC80, TMX2, RAD17, ARIH1, HARS1, IMP3,
SNRPG, SF3A1, TSR2, SMARCA5, HPCAL1, CDC5L, CCT2, GSPT1, PSMD2, STRADB, NIFK, RRP9, CCDC6, TRAPPC13, MRPL45, NOL6, H2BC6, EEFSEC, KRTAP4-11, MED19, PPIE, NDUFAF4, INTS8, ATP5F1B, COXFA4,
KATNB1, EFL1, CEP55, EXTL3, PRPF39, NOMO1, MZT1, H2AJ, HAUS4, RFT1, AHCTF1, GGTLC1, ATP6V1B2, RAMAC, HNRNPA1, HRK, GTF2H1, POLR2E, EXOC1, GOLGA6A, ATP7A, SENP6, YARS1, KIF18A, PPP2R3C,
ANAPC11, CCT6A, RAD9A, PSMB7, GAK, PRPF4, SLC20A1, PDCD11, LSM6, GOSR1, ALG2, WDR75, SPDL1, ATP1A1, ATR, LIN9, ARPC3, THOC7, VDAC1, UBTF, BRD4, GSAP, HOXD13, MSTO1, NDUFB3,
HAUS6, FDX2, NHP2, CDS2, MED9, NDUFB4, MCTS1, ATP6AP1L, POLR3F, MED22, RPS21, DNAAF5, TSC22D2, RPS6, VMP1, SNRPD2, PNMA6A, CCNH, KIF14, PSG11, STEEP1, TXN, SMURF2, PRKRA, RBBP5,
PPWD1, MRPL42, ATRIP, ZNF407, SMG6, DAD1, SOX11, TIMM9, LDHA, NMD3, MED26, CENPE, TIMELESS, MOB4, ACO1, UQCRB, NRF1, YAE1, FDPS, ZBTB11, SDHC, EIF2B4, SNRNP70, LGI1, TUBGCP2,
THG1L, PMPCB, HCFC1, PPP2R2A, YWHAZ, FURIN, ANAPC1, SF3A2, ZNHIT2, RPF1, SSX4, NOP14, MIX23, IARS2, FOXM1, ABT1, BUB3, FAM50A, RFC4, GPS1, LIN28B, EIF3H, ARL2, NDUFB9, HTATSF1,
NVL, UBE2S, UTP20, KCNJ3, TAF10, GBF1, HNRNPK, LCE1A, PSMG4, 729574, LCE2D, AKAP9, NXF1, TCEAL3, TCP1, DDX11, TFEC, CTAG1B, NDUFA11, HAUS5, DDX55, MRPS10, PNO1, VPS18, CD86,
CMTR1, ACTL6A, PMF1, NUP107, LANCL3, RPL7, THOC5, DEFB129, RPL6, PLAC9, RCC1, RPP14, ORC5, DDX54, RFC2, ZNF382, GINS3, CENPK, NUP62, PGAM1, RHOF, VCP, MED1, PA2G4, RPE,
SCARF1, MIXL1, NIP7, GEMIN8, ZNF335, TBX1, ALLC, GKAP1, BTRC, RPAP2, PREB, TNPO3, SMARCE1, CENPN, UQCRC1, LRRC37A3, SOX30, SCYL3, RBM17, ELP4, WDR46, NOL8, AASS, NUP88, RAD21,
SNAPC2, NEDD1, GEMIN5, SNW1, TRIM9, ZNF429, RPS13, BUD23, GABPB1, KRTAP5-1, PABPN1, SLC35B1, TIPIN, DAPK3, BRPF3, HUS1, SRRT, CDK7, EXOSC8, MAP2K4, PDCL2, ISCA2, NOL10, RAD51, CIAO1,
CLASRP, MED18, CROCC, CDK6, HNRNPC, CCNYL1, PSMD8, ARHGAP11A, GPKOW, PZP, SPCS3, GARS1, SNX14, CCIN, ADAMTS9, SLU7, DHX15, NOP10, YJU2B, BRF2, RABGGTB, GTF2H3, FBXL3, RRP15, PRKCA,
NOL4, EXOSC9, RPS2, TMED2, CYP4X1, RSPH9, HSF2, PSMD13, RPP21, AP2S1, POTEG, CCAR1, DCTN3, MCM10, DDX47, EEF2KMT, RPL26, PIK3CA, AGTR1, PSMD14, MAX, SUCLA2, MLST8, RPL13A, TRNAU1AP,
SSU72, PYURF, POLR2G, TAF12, TOMM22, DKC1, PAPPA, USP37, RHEBL1, RPL27, CRCT1, CHCHD1, POFUT4, UTP25, RRN3, VRK1, NDUFB10, SART3, GPN3, SLC25A41, NUP98, HYOU1, H2BC21, HBG1, IMP4,
SORL1, WDR5, H2BC13, NFE2L3, SAE1, ZNF830, BRIX1, FAM171B, PPP2CA, NLE1, OTUD4, CXXC1, NPLOC4, NECTIN4, DOK1, GKN2, ASCL1, PIGK, ARMC7, DDX21, DHX16, RAD52, FIP1L1, GMPPB, DDX50,
UTP15, ACVR2B, PIGB, ERI2, NAPA, ILF3, YARS2, NUDT4, ATP5MF, CENPC, RPGRIP1L, TBCC, ATP5MGL, MPHOSPH8, AGL, PSMA5, TRA2B, UPK3BL1, PRPF8, GTF2H2, KCNA3, MPHOSPH10, DDX24, ELP1, SRCAP,
GLTP, HGF, SMG5, TP53RK, RBM14, DLST, EBNA1BP2, AFG2B, MRPL43, UQCRFS1, ZNF593, RINT1, LSM11, NT5DC2, PTPN23, CENPL, TOP2A, HMGXB3, SLC25A5, NDUFB7, GAR1, CDC25B, MTRF1L, CCNC, SEH1L,
RPS27A, NCKAP5L, SRSF10, CPSF2, CDK11A, IGF1R, IST1, TPI1, SCGB2A2, BMP8B, RNPS1, EGR4, H2AC6, FARSB, AQP12B, ENPP3, RRAGA, KIF20A, KCNJ9, HAUS3, H3C13, TIMM13, UFD1, CEP15, ADCK2,
ARHGEF35, WDR55, RANBP9, BDNF, TIGD5, PSMD7, SMG1, KIF4A, SNTA1, NOM1, SMC2, NUFIP1, SRCIN1, FCGR1BP, TFRC, SMC1A, NDUFS5, PPA2, PKLR, KRTAP9-4, THUMPD2, MTOR, RPP40, BAZ1B, CRCP,
EIF4A1, EIF3M, TBC1D9B, COG3, EAPP, CLEC18B, PEAR1, MBTPS2, CTR9, DRD5, ADAMTSL5, SRPRA, FCF1, ZMAT5, MRM3, RBM42, RAP1A, URI1, TADA2B, BRD7, ATP6V1A, EXOSC2, CEACAM6, LACTB2, HMGA1,
GATA3, MRPS24, INTS3, HNRNPA1L2, NAA50, ISL1, BRI3, DSCR4, PTGER3, POLR3E, FLNC, CLDN1, CNOT6, RMP24, IRX6, H4C16, RNGTT, PHF20, LAMTOR3, TRAPPC3, KERA, TAF1, YWHAE, SLC9B1, PRAC1,
KNL1, GTF2IRD2B, C10orf95, DDX27, SLC7A13

Screen: Cell-essential genes in SK-N-DZ
Genes with a Scaled Bayesian Factor (BF) greater than 0 were identified as fitness genes (hits) for this cell line in this CRISPR screen. The modified BAGEL analysis computed gene-level BFs by the sgRNAs by averaging them instead of summing them. A 5% FDR threshold was used.
Cells: SK-N-DZ (Neuroblastoma Cell Line)
Setup: Timecourse, 14 Days
Phenotype: cell proliferation
